# PGM2

Organism: Homo sapiens
Source: CM4AI KOLF21J CRISPRi Gene Perturbation Atlas, Harmonizome

Up-regulated genes (266):
MS4A12, CD5, KLF5, GCM2, WDR87, NBPF1, ALAS2, ESAM, TSEN54, CEP135, BMP5, RADX, TRIM7, QRFP, ZPBP, ABCA4, SIGLEC7, ZNF526, TTC27, ACSS1, PGLYRP1, PSKH2, SOWAHD, THEMIS, ACSL6,
DLK2, ZNF583, IP6K3, PDE1A, SRMS, DDC, CACNA1I, GHRH, GCHFR, CNTFR, TMEM31, LILRA4, NAP1L5, AMN, FAM237B, IGFBP5, PLAUR, SMC4, ITIH2, CSMD3, RNASE9, EBF3, ERFL, OR56A1, FKBP6,
REEP1, CD226, IGFL3, ULBP2, CLDN9, ADAM22, SUSD2, CERS6, TYMP, UBE2QL1, MARCHF10, ZNF132, GNPTAB, RIC8B, WNT9B, PCDHGC3, SPDEF, PRSS22, MARK2, IL18R1, KRT86, ZNF143, CFAP251, SETSIP, DEFB131B,
KCNE4, TCEAL3, MEIG1, TEKTIP1, ATOH1, ARAF, EFNA3, CFB, SPINK14, COL20A1, GOLGA6L7, TMED10, REM1, HTR3E, ADAM7, PAN2, IFIT1B, TAMALIN, POLR3A, SLC4A3, SLC9C2, STAC3, HJV, ADH1A, TUBA3D,
TIMD4, KLHDC1, CD177, TM4SF20, SNRNP70, GNRH1, APOA1, CPSF6, PACRGL, TRUB2, LGALS14, MYOZ2, CNOT9, ASNSD1, BATF2, CALHM1, CCDC78, STKLD1, CBLB, STMN4, EVPLL, SOX14, MC5R, CFAP61, LOC124901872,
PROZ, TMEM100, GIPR, CXCL16, MLN, SMPD1, S100A14, AMH, SMIM7, JAML, DNAH10, C11orf86, CTF1, GRIN3B, MTMR12, DDX41, CCDC110, ANGPT4, PAX9, CYP3A5, TTLL2, LEO1, PTPN4, SMTNL1, TREM1,
RBFOX1, ABCA12, CDRT15L2, ICAM5, LRTM3, ASGR2, RIIAD1, SF3A3, USP54, RTP3, CLDN15, CRHR1, AURKC, ELAVL1, GSTA1, ZNF396, YWHAE, PGS1, CACNA2D1, MMP13, ITGB1BP2, FRS2, LIPA, UPK1B, HSD3B7,
DNAAF1, DND1, GPBAR1, PPP1R36, FAM111A, SUPT16H, UGT1A10, PNMA8B, SLC23A3, R3HDML, MANEAL, LRRK2, SLC9A2, PLVAP, PGAM4, LGALS4, CCL27, ZNF668, LURAP1L, DCP1A, BID, PRDX1, PLA2G2A, TNFSF13, ERLIN2,
PRDM16, VIT, FGF14, ZAR1L, CPLANE2, RERGL, PDYN, GLIS1, TNNI2, S100A3, TPPP, PTPRU, GSPT2, SSH2, CFAP276, TPTE2, KIF19, FOXE3, CFAP99, HPD, NCCRP1, TMPRSS12, PCDHAC2, ZAN, CMTM5,
PDE6A, DUSP9, SLC23A1, PIH1D2, WDR93, RALGAPA2, F7, GTF2A2, CAPN11, CD5L, ATP2C1, CXCR5, ARSL, WNT7A, POU2AF2, POTEJ, GNGT2, GRK7, CFAP97D2, PLD6, TCIRG1, SFTA2, TCF7L1, MEIOB, ZNF724,
MEOX2, MRPS27, NPAP1, CTRL, DIP2A, C20orf144, SERINC4, FOXP3, TMEM255A, TEKTL1, DGCR6, GPR62, FGF16, MCHR1, C13orf46, ADAM11
